Organism: Homo sapiens
Source: Harmonizome dataset LINCS L1000 CMAP CRISPR Knockout Consensus Signatures
Set type: gene perturbation
Association: gene-gene associations by differential expression of gene A following perturbation of gene B
Measurement: gene expression by L1000 assay

Increased expression (250):
RPS4Y1 TACSTD2 MSLN KRT15 EIF1AY SCNN1A OXA1L RGCC SLPI CLDN10 AQP3 BGN MAL RARRES1 TRIM29 EMP1 PUF60 COG7 AKR1C2 AOC1 CEMIP KRT13 GSTP1 FABP4 BHLHE41
TNFSF10 MNAT1 PROM1 CCN2 BBOX1 CEACAM5 MYB TSPAN8 UFM1 SERPINB5 MMP10 MECOM PODXL SERPINB3 MGP CFH EFEMP1 TM4SF1 S100A2 CP NEBL CYP1B1 HMGCS1 KDM5D ACTA2
VSNL1 ALDH3B1 ELF3 TSPAN1 CSTA AOX1 IDH2 PAPSS2 EAF2 IGLL1 FZD10 CLIC5 AKR1C3 PEBP1 GPI SMCO4 KLK6 SPINT2 MSMB AQP1 AKR1C1 EPS8L2 PKP4 GMDS KCNN4
MUC5B PFKFB3 ABLIM1 ISG20 MUC5AC TRIB2 NCK1 LRP4 COXFA4L2 BAG3 ITGB1BP1 EPHA2 DOK5 GABRP CSRP2 GALNT14 POLR2I SNHG32 ZNF185 FERMT1 SERPINB1 AEBP1 TMPRSS4 BBLN HSPA1A
SPON1 SMAD6 KRT5 IGFBP2 CLNS1A PCNA DMTF1 PWP1 ARHGEF10 AOPEP CSTB SPRED2 EPHB2 STATH CHPT1 MUC16 NPAS2 KRT14 ADIRF MRPS31 AHCY HYAL1 SCEL PTGER4 LHFPL6
CD9 HAT1 P3H2 MUC4 ATF4 PLLP HBEGF RGS13 TCTA FBLN5 SLC4A4 PIP5K1B ASH2L COQ8A AMH PITX1 SPINT1 KLF5 KLK10 GPX3 FXYD3 FAM171A1 POLR2J SERPINB4 ATP6V0E2
LTBP2 AHNAK2 SPARC KBTBD11 WFDC2 DIPK1A MALL ASS1 COMP NINJ1 LTA4H NANS FABP5 KRT6A KLK11 SIVA1 PI3 IER3 HPRT1 ADD3 TOR1A PSCA NQO2 REXO2 MPZL2
CYP3A5 DPYS CETN2 RGS10 RPL14 SDC1 LAMP3 PHLDA1 CYB561 CYB5A INHBA NDRG1 MEIS1 GPRC5A CLCA4 SCRG1 C1GALT1 EIF3K KRT7 COL11A1 MYH10 CLDN7 PLS1 MGLL TSPO
ERBB3 ANOS1 LGALS4 TAGLN FMO3 RIPK4 EPCAM ESRP1 NFE2L2 ALDH1A3 FXYD6 TPM2 LAMA3 LIG1 SPRY1 ANXA3 C7 CYP4A11 SLC14A1 MT1X RARRES2 CHRDL1 CIB1 TMEM176B DNTT
GPX2 ATP5MC3 CYP1A1 GNE CX3CL1 TGFA STON1 CDK2AP2 GCNT3 EMC2 TNFAIP2 MREG IMPDH2 SELE DCK IPO7 ITGB4 SULF1 ELN C1R TFPI EFNA1 MME EIF4EBP1 ITM2C

Decreased expression (249):
XIC, COL4A5, REEP1, GNG11, PEG3, CA2, TMEM158, NIBAN1, MAP7, PLIN2, SRC, F13A1, CADM1, TFPI2, CDC20, ZNF91, LGALS1, STK10, NBPF10, TNIK, TENT5A, CGA, MAGEA3, MICAL2, DCT,
BEX1, GSTM3, DUSP5, BSG, TBC1D9, DSE, RNASE1, PRKCB, MAN2A1, GATM, IGF2BP3, HHEX, ARHGAP29, ZBTB38, BTG2, SH3BGRL, LCP1, RTN2, TMEM45A, ARPP19, CPVL, GOLM1, ATP7A, MMP9, SNX7,
IL2RB, MOCOS, GRIA2, ZBTB20, DNAJA3, NID1, PON2, MMD, PEG10, ZNF160, NVL, MEX3D, NCAM1, SLC38A2, PDP1, WSB1, RNF11, MIR22HG, ITPR1, DEGS1, SCGB2A2, SLC25A14, TGFB1, SCG5, CHGB,
SCARB2, GOLGA8A, MBL2, HOXC6, ABHD17A, HIC2, MAPK1, ELAPOR1, COL6A2, SDF4, DCLK1, ERBIN, MYBL1, CHKB, NEAT1, SLC26A2, MBOAT7, APOB, RAP2A, DHRS2, PAX6, SLC30A1, SLC16A1, PHACTR2, FST,
AFP, PLXNC1, ENPP1, PTP4A1, OSTM1, CPB1, NOTCH2NLA, TGFBI, DHDDS, ALAS2, ITGB7, CPM, ZBTB18, APOA1, BBX, AP1S2, CCDC92, VPS13C, GNG12, GCG, ZNF721, MTF2, SLC26A3, CALML5, RCAN2,
QKI, MARCKS, SHOX2, HLA-DMB, DLK1, SLC25A13, AGR2, SLC38A1, ELF4, STX8, CYP2B6, VCL, CD99, MKNK2, PPBP, ATP6V0A1, MAGEA12, PPIF, PBK, HAUS2, PLEK, MSX1, GNB1, PIP4K2A, PLCL2,
INPP5A, DSC1, IL13RA2, CALD1, KRT2, APOBEC3B, QSOX1, NLRP2, SORT1, RNPS1, MEIS2, SCGN, ACLY, RHOBTB3, COL4A6, MNDA, MAGEA1, LSP1, SERPINA1, PTCH1, GNAS, ELOVL5, PJA1, PPP3CA, PLOD2,
CNIH4, SSX1, BRD4, CPA3, SPON2, ADAP2, GALC, CCNL2, ZNF266, LONP2, LYST, MINK1, REG3A, NADK, SMARCA1, PDLIM1, PPP4R3A, SHTN1, SFRP1, NPTX1, RNF167, LAPTM4B, CNN3, APMAP, DGKD,
CDK17, ABHD3, APOA2, HGS, DPYSL3, GPC3, PLXNA2, CDC34, EIF4G1, GCNT1, ADAM9, GTF2H2B, PFN2, LIN28A, PMM2, SLC7A8, RNF4, AMIGO2, SLC75A1, ATP10D, BMP2K, SLC6A8, TSPAN5, ARG1, CAB39,
RTN1, SRGN, FOXF2, CKS2, ZNF43, MYL6, TDO2, SPEN, ZNF117, PDPK1, CLGN, RTL8C, COMMD8, MAPK8IP3, PRSS8, DNMT3B, CA12, EIF4G3, FEZ1, ATP6AP2, PPIC, LGALS2, CHGA, NPTX2

Gene set: PLXNA3
plexin A3. This gene encodes a member of the plexin class of proteins. The encoded protein is a class 3 semaphorin receptor, and may be involved in cytoskeletal remodeling and as well as apoptosis. Studies of a similar gene in zebrafish suggest that it is important for axon pathfinding in the developing nervous system. This gene may be associated with tumor progression. [provided by RefSeq, Aug 2013] (NCBI Entrez Gene Database, 55558)
Link: https://ncbi.nlm.nih.gov/gene/55558
